# CENPI

Organism: Homo sapiens
Source: CM4AI KOLF21J CRISPRi Gene Perturbation Atlas, Harmonizome

Up-regulated genes (245):
PDZK1 SATL1 SAMD13 DCBLD1 SENP8 CRYZL1 NUF2 KIF26B JCAD KIF15 NPIPB8 ARPIN CRYGD RASL10B FGF1 VPS33B HSD17B7 TP53RK CDC42EP3 CAT LRRCC1 SEPSECS B3GNT5 SRPRA LRP11
PRRG4 CTSK WDR82 CCDC184 C8orf82 DMD TRIM38 NFIB SLC35B1 DDB2 ANKEF1 TRMT61B CTSD PVALB STARD3 FAM8A1 STRADA FAM174A RABEPK MAP3K14 MMP11 MOB3A SHANK3 PNMA8A H2AC20
VAMP3 ZNF701 DRC10 EIF3CL TRAIP ZIC3 RXRA FAHD2A PLAAT1 PALM SLC22A2 ITGA2B CD74 PROSER3 TEX14 STC2 TPO RDH10 PPIP5K1 ZNF232 SCARF1 SARDH TAS2R20 SNAP29 RIMOC1
FAHD2B THEM4 SIT1 SNX1 MSRB2 WIPF1 MAFB GUCY2C COPG2 ASB1 TEK NPIPA1 SGO2 FMN1 KCND1 MATCAP2 ALAD ING1 KCNC4 MORN2 STRN4 ERCC4 HEG1 ATPAF2 PPP1R36
ZNF839 SLC16A9 CEP120 SPMIP11 ZSWIM4 ZMAT5 LYSMD4 KCNE5 DNAJC28 RAB7B PEAR1 IRF2BP2 RGMA MYD88 LRRC56 FBXW9 ZFYVE26 ALDH4A1 MED26 GEN1 CNTN5 UPK3BL1 NFKBIZ C21orf91 BICDL2
SPDYE1 STK16 PRR7 SARM1 RNF139 RAB9A MAD2L1BP GOLGA8A LCA5L LGI4 PSME1 SIAH2 ARHGEF5 BOP1 SERINC3 CARD10 FGF14 C10orf143 TRIM35 DNAL4 WDR55 BCKDK ROBO3 PLCG2 ELOVL1
GPN2 TAX1BP3 FABP6 RGP1 KIFC3 DHRS11 HSF2BP MAP3K11 NKAIN4 SLC16A14 STAC GRIK3 MAP3K8 GXYLT2 FAN1 USP19 SUSD6 ATRN STMN3 PHYKPL TMSB4X PHF8 SLC35A5 SULF1 STAT5A
PRR14L LETM2 ORC1 GPR153 CLDN18 WDR25 C8orf34 NOTCH2NLC ZNF888 H2BC7 NUP153 VARS1 PWP2 FREM1 MRNIP IQCM GATC PHOSPHO2 CD55 RARG DHRS4 RAB36 PTGES IKBKB CRADD
SH3BGRL2 RLIG1 PEX10 SET ICAM1 PXMP2 CHGA GPM6A CCDC125 GRK2 SRRT ATP8B2 HGS UGDH TAPBPL ZNF569 CRLF1 GLOD4 RTL6 BHLHE40 CREB3L4 TMUB1 POLR3H ZNF134 PHIP
OR2AT4 CCR10 THRB FAM47E SLC25A25 BMAL1 LEFTY2 COPS2 THAP2 CXCL12 NOA1 ZHX1 COL7A1 SULT2A1 TDRD5 SULT1C4 EPHA1 FERMT1 ABHD17A PRRT3
